Organism: Rattus norvegicus
Source: Enrichr library DrugMatrix
Set type: genes differentially expressed in rat or human cells and tissues after a compound
Resource: https://ntp.niehs.nih.gov/drugmatrix/

Up-regulated or higher (274):
Adprs, Pabir1, Cmtr1, Btf3, Nob1, Hspa8, Ddx21, Psmd5, Klhl41, Phospho1, Ipo13, Irak1, Pdlim3, Nap1l1, Nploc4, Nufip1, Mrps23, Cryab, Trim27, Pitrm1, Mustn1, Psmc2, Rex1bd, Irf7, Eif4ebp1,
Zc3h15-ps3, Sgcb, Cdkn1a, Psme4, Ube2g2, Sf3b2, Nudt7, Mylk2, Eif3a, Rsrc2, Tubb4b, Pecr, Psmc4, Ivd, Vezt, Mlycd, Ddx50, Acadl, Ptp4a3, Ufl1, Msrb1, Cpt1b, Rnps1, Herpud1, Bag3,
Ppm1b, Lgals8, Myot, Eif3g, Arl8b, Hibadh, Rbis, Cdv3l1, Atosa, Mrps7, Ypel3, C1qbp, Psmb2, Pkig, Acta1, Ipo7, Rab11a, Rps6, Chac1, Maf1, Atp6ap2, Pnrc1, Psmc1, Cul3, Psmd6,
Plpbp, Ube2g1, Usp3, Bcap31, Srp68, Bag2, Eif5b-ps1, Cops2, Bri3, Rpl12, Lrrfip2, Tcp11l2, Psma1, Rpl23, Hprt1, Bag6, Sesn1, Tns1, Rab11b, Gstp1, Ddx27, Myl11, Ccdc47, Exosc5, Tln2,
Cpd, Ubqln1, Smtnl2, Zwint, Ddx24, Eif2s2, Trim63, Tspan8, Rps8, Psmc5, Wbp2, Pacsin3, Xirp1, Usp5, Psmb4, Cd36, Anp32e, Creld1, Pnpla2, Rad23b, LOC100125365, Nek9, Ybx3, Osgin1, Gadd45a,
Pgap6, Tsc22d1, Mrpl9, Nomo1, Hadhb, Eif2s1, Rnf139, Hspb8, Ubr4, Psmd3, Med25, Plbd2, Cebpd, Tprg1l, Rpl32, Eif2b4, Il15, Ttc1, Usp14, Retreg1, Mcee, Gpnmb, Psmb7, Nol3, Mypn,
Mllt3, Vps51, Srrm2, Auh, Cdk11bl1, Cd63, LOC100910973, Ltap1, Tob2, Lsm14a, Tcp1, Creg1, Decr1, Hspe1, Ezh1, Ranbp9, Kpna3, Arrdc2, Psmb3, Plec, Phlda3, Psma2, Ppp1r3c, Rab6a, Orai1,
Copb2, Fth1, Pcbp1, Ube2b, Ets2, Ifit3, Oas1k, Myf6, Fyttd1, Mrpl41, Ctsd, Psmd13, Rmnd5a, Tmt1a, Psma6, Cops4, Gabarap, Cidea, Klc1, Rsl1d1, Glul, Cipc, Ugp2, Rheb, Nudt21,
Spcs3, Rpl10, Kgd4, Aasdhppt, Pde4dip, Nit1, Lamp1, Dusp3, Iars1, Sar1b, Sorbs1, Tpt1, Gbe1, Etf1, Prdx1, Vdac2, Clpx, Klf9, Psmd4, Psma4, LOC120101643, Acsl4, Srm, Txn1, Tmem43,
Gyg1, Lmod2, Nsmce1, Klhl5, Zfp598, Diaph1, Plaa, Psmd11, Emc3, Sars1, Abra, Hectd1, Rps20, Adrm1, Fxr2, Rps15, Pfkm, Psmd1, Dnaja2, Psmd12, Abcf2, Ccdc86, Oser1, Ece1, Rps19,
Pfdn2, Sfr1, Slc25a25, Prps1, Polr1b, Tmed10, Psma5, Mybpc2, Cdc42, Rpl10a, Golga4, Ipo4, Rps11, Egln3, Rrp7a, Nfe2l2, Sumo3, Use1, Psmd2, Rraga, Slc38a2, Usp18, Pdk4, Npm1

Down-regulated or lower (326):
Tnks2, Itm2c, Cavin3, Immt, Rarres2, Mavs, Wsb2, Dcn, Tle5, Igfbp5, Sh3bgr, Smpd1, Cox7a2l, Mrpl18, Ddit4l, Ostf1, Banf1, Mdh2, Akr1b1, Nap1l4, Trim35, Flna, Bzw1, Cox6a2, Uba2,
Dusp7, Suclg1, Myl3, Pole4, Snrnp27, Fuom, Schip1, Bckdhb, Cox14, Mknk1, Arid2, G0s2, Prxl2b, LOC685548, Cs, Jtb, Prdx2, Tpm4, Prph, Fam89b, Ola1, Calm3, Ccng1, Casq1, Idh3a,
Ppp3r1, Chpt1, Hikeshi, Camk2b, Pfdn1, Itgb1bp2, Rtl8a, Acta2, Timm21, Ndufb8, Selenow, Etfb, Col4a1, Popdc2, Actn2, Col1a1, Vegfa, Dnpep, Pgk1, Atp5f1d, Acaa2, Plpp3, Ppp1r1a, Rcn3, Col6a1,
Atp5f1c, Ntmt1, Col14a1, Zfand6, Coq3, Akr1a1, Hopx, Ap1s2, Snx5, Wdr83os, Habp4, Mrpl27, Tpm1, Mdh1, Park7, Scn1b, Btbd1, Tmem109, Atp5mf, Gpc1, Serf2, Hsd17b10, Atp5f1a, Tnni2, Akt1,
Ldhal1, Pgm1, Kmt5a, Echs1, C20h6orf136, Bola3, Selenop, Fitm1, Cox8b, Macrod1, Dscc1, Tsc22d4, Egln1, Acot13, Cox7b, Ndufa3, Sdhd, Myh11, Cox5a, Thap3, Hhatl, Kiaa1191, Bnip1, Micos10, Cacna2d1,
Anapc5, Ankrd9, Hcfc1r1, Cxxc5, Uqcrh, Ndufa5, Dstn, Isca1, Cfl1, Slc4a1ap, Tomm22, Ndufs7, Kat2b, Timm23, Vim, Cav3, Cycs, Mgp, Atp5po, Tcea3, Ldha, Bin1, Ltbp4, S100a16, Pdlim1,
Fbxw5, Stbd1, Sptbn1, Stac3, Tmem65, Phkg1, Cd1d1, Ldb3, Pgp, Ldhb, Actn3, Pmp22, Acadm, Ca3, Atp5mc1, Tceal9, Tagln2, Dab2ip, Rtn2, Hmgn3, Nexn, Uqcc2, Tmod4, Selenof, Htra1,
Agl, Ndufb10, Cdh13, Luc7l2, Mss51, Apoe, Dffa, Bzw2, Capn3, Ndufa10l1, Rnase4, Tpcn1, Nrep, Tspan3, Postn, Ccdc80, Sparcl1, Mmp15, Mpc1, Rxrg, Atp5mc3, Samm50, Coq7, Gadd45gip1, Tmem256,
Pts, Mfn2, Tacr1, Col5a3, Mrpl15, Snx3, Nfib, Fhl1, Thap4, Tmem11, Col6a3, Akt2, Bpgm, Armcx3, Plcd4, Mrpl28, Pcolce, Mtch2, Popdc1, Atp5pb, Ctbp1, Slc25a4, Hacd1, Tfrc, Thbs4,
Ndufaf8, Uqcrc2, Cox10, Snw1, Tppp3, Eln, Tmcc2, Dyrk2, Gamt, Coa5, Cav1, Mims1, Myadm, Fh, Pnp, Serbp1, Anxa5, C1h11orf58, Tmem50b, Tmem134, Phpt1, Hspb6, Mfap5, Mrpl16, Zmat2,
Apoo, S100a4, Trim72, Babam2, Tmem126a, Chchd3, Lamtor1, Mlip, Dlat, Urod, Marcks, Abi3bp, Mrps12, Smarcd3, Ywhag, Tjap1, Tagln, Cdkn1c, Lgals1, Mbd3, Slc16a3, Mybph, Bckdk, Acsl1, Ndufb5,
Rhoc, Anxa1, Tigar, Timm17a, Sod2, Iqsec2, Rnpep, Slc37a4, Sparc, Atp1b1, S100a1, Hadh, Cdip1, Dhrs7c, Wdr1, Ndufb11, Mrpl42, Idh3g, Dynlt3, Kmt5c, Dnajc15, Fmc1, Ehd2, Sdhb, Plpp7,
Ndufs2, Slc25a3, Cacng1, Me1, Alkbh3, Calm2, Tpm2, Stradb, Mybpc1, Spop, Nid2, Ndufb7, Rangrf, LOC690109, Hmgn1, Tmem14c, Rnf7, Ndufv2, Rnf10, Col5a1, Fabp4, Rpl6, Dhrs11, Atp5mc2, Nme2,
Lmcd1

Set: Cerivastatin-7 mg/kg in Corn Oil-Rat-Skeletal muscle-5d
